Organism: Homo sapiens
Source: Harmonizome dataset Tahoe Therapeutics Tahoe 100M Perturbation Atlas
Set type: drug perturbation
Association: gene-drug perturbation associations by differential expression of gene following drug perturbation
Measurement: gene expression by RNA-seq

Increased expression (100):
- HSPA8 (heat shock protein family A (Hsp70) member 8)
- TOP1 (DNA topoisomerase I)
- ITPRID2 (ITPR interacting domain containing 2)
- LOC112694756 (uncharaterized LOC112694756)
- MYO5B (myosin VB)
- SRRM2 (serine/arginine repetitive matrix 2)
- GDF15 (growth differentiation factor 15)
- SEMA3B (semaphorin 3B)
- EREG (epiregulin)
- EEF2 (eukaryotic translation elongation factor 2)
- AREG (amphiregulin)
- RPL3 (ribosomal protein L3)
- PPP2R2A (protein phosphatase 2 regulatory subunit Balpha)
- RPL13A (ribosomal protein L13a)
- TSC22D2 (TSC22 domain family member 2)
- EIF4H (eukaryotic translation initiation factor 4H)
- IGFBP3 (insulin like growth factor binding protein 3)
- OGA (O-GlcNAcase)
- SPRED2 (sprouty related EVH1 domain containing 2)
- RBM26 (RNA binding motif protein 26)
- LAMB3 (laminin subunit beta 3)
- PDLIM5 (PDZ and LIM domain 5)
- BRWD1 (bromodomain and WD repeat domain containing 1)
- P4HA1 (prolyl 4-hydroxylase subunit alpha 1)
- DSCAM (DS cell adhesion molecule)
- TRA2A (transformer 2 alpha homolog)
- RNF43 (ring finger protein 43)
- SEC23A (SEC23 homolog A, COPII component)
- PLEC (plectin)
- LMO7 (LIM domain 7)
- ATL2 (atlastin GTPase 2)
- ATP11B (ATPase phospholipid transporting 11B (putative))
- GRID1 (glutamate ionotropic receptor delta type subunit 1)
- CEMIP (cell migration inducing hyaluronidase 1)
- NFAT5 (nuclear factor of activated T cells 5)
- GRHL3 (grainyhead like transcription factor 3)
- HLA-C (major histocompatibility complex, class I, C)
- ANXA1 (annexin A1)
- GPAT3 (glycerol-3-phosphate acyltransferase 3)
- CTBP2 (C-terminal binding protein 2)
- RAB10 (RAB10, member RAS oncogene family)
- SF3B1 (splicing factor 3b subunit 1)
- WDR45B (WD repeat domain 45B)
- ESRP1 (epithelial splicing regulatory protein 1)
- NIBAN2 (niban apoptosis regulator 2)
- EIF4B (eukaryotic translation initiation factor 4B)
- ZMIZ1 (zinc finger MIZ-type containing 1)
- ELP2 (elongator acetyltransferase complex subunit 2)
- RNF145 (ring finger protein 145)
- MPZL3 (myelin protein zero like 3)
- CLTC (clathrin heavy chain)
- GOLGA4 (golgin A4)
- ZMYM2 (zinc finger MYM-type containing 2)
- UBR4 (ubiquitin protein ligase E3 component n-recognin 4)
- RPL29 (ribosomal protein L29)
- MSI2 (musashi RNA binding protein 2)
- ARRDC3 (arrestin domain containing 3)
- SLC6A6 (solute carrier family 6 member 6)
- KCNK1 (potassium two pore domain channel subfamily K member 1)
- RALA (RAS like proto-oncogene A)
- SRSF11 (serine and arginine rich splicing factor 11)
- PLEKHA7 (pleckstrin homology domain containing A7)
- TAF1D (TATA-box binding protein associated factor, RNA polymerase I subunit D)
- RUNX2 (RUNX family transcription factor 2)
- LRP8 (LDL receptor related protein 8)
- RANBP9 (RAN binding protein 9)
- GNAI1 (G protein subunit alpha i1)
- FOXO1 (forkhead box O1)
- OSBPL3 (oxysterol binding protein like 3)
- EIF3B (eukaryotic translation initiation factor 3 subunit B)
- ERO1A (endoplasmic reticulum oxidoreductase 1 alpha)
- INSIG2 (insulin induced gene 2)
- SORL1 (sortilin related receptor 1)
- ABCC1 (ATP binding cassette subfamily C member 1 (ABCC1 blood group))
- ESYT2 (extended synaptotagmin 2)
- EIF2S2 (eukaryotic translation initiation factor 2 subunit beta)
- NFXL1 (nuclear transcription factor, X-box binding like 1)
- SERINC5 (serine incorporator 5)
- SLC5A3 (solute carrier family 5 member 3)
- MPRIP (myosin phosphatase Rho interacting protein)
- PRRC1 (proline rich coiled-coil 1)
- ADSS2 (adenylosuccinate synthase 2)
- RBPJ (recombination signal binding protein for immunoglobulin kappa J region)
- PDIA5 (protein disulfide isomerase family A member 5)
- RPL14 (ribosomal protein L14)
- RPL34 (ribosomal protein L34)
- LRRFIP2 (LRR binding FLII interacting protein 2)
- NUP160 (nucleoporin 160)
- EVA1C (eva-1 homolog C)
- USP3 (ubiquitin specific peptidase 3)
- GTF2I (general transcription factor IIi)
- TRPC4AP (transient receptor potential cation channel subfamily C member 4 associated protein)
- RACK1 (receptor for activated C kinase 1)
- RREB1 (ras responsive element binding protein 1)
- XRN2 (5'-3' exoribonuclease 2)
- MGRN1 (mahogunin ring finger 1)
- PRPF39 (pre-mRNA processing factor 39)
- RPS7 (ribosomal protein S7)
- SRP54 (signal recognition particle 54)
- EEF1A1 (eukaryotic translation elongation factor 1 alpha 1)

Decreased expression (100):
- IMMP2L (inner mitochondrial membrane peptidase subunit 2)
- HMGA2 (high mobility group AT-hook 2)
- PTMA (prothymosin alpha)
- CD36 (CD36 molecule (CD36 blood group))
- HSP90AA1 (heat shock protein 90 alpha family class A member 1)
- ACTG1 (actin gamma 1)
- RAD51B (RAD51 paralog B)
- GAPDH (glyceraldehyde-3-phosphate dehydrogenase)
- CD55 (CD55 molecule (Cromer blood group))
- FHIT (fragile histidine triad diadenosine triphosphatase)
- EGR1 (early growth response 1)
- CCSER1 (coiled-coil serine rich protein 1)
- LOC102724023 (glutamine amidotransferase class 1 domain containing 3B)
- PABPC1 (poly(A) binding protein cytoplasmic 1)
- RPS6 (ribosomal protein S6)
- GPRC5A (G protein-coupled receptor class C group 5 member A)
- EZR (ezrin)
- SCD (stearoyl-CoA desaturase)
- ITPKC (inositol-trisphosphate 3-kinase C)
- LAMA4 (laminin subunit alpha 4)
- SERPINB1 (serpin family B member 1)
- IER3 (immediate early response 3)
- ATXN1 (ataxin 1)
- CD9 (CD9 molecule)
- SYNE2 (spectrin repeat containing nuclear envelope protein 2)
- EXOC4 (exocyst complex component 4)
- SMYD3 (SET and MYND domain containing 3)
- SGPP2 (sphingosine-1-phosphate phosphatase 2)
- PDIA3 (protein disulfide isomerase family A member 3)
- GPHN (gephyrin)
- FERMT1 (FERM domain containing kindlin 1)
- ITGA2 (integrin subunit alpha 2)
- CUX1 (cut like homeobox 1)
- ANK3 (ankyrin 3)
- HSPD1 (heat shock protein family D (Hsp60) member 1)
- CDK13 (cyclin dependent kinase 13)
- VMP1 (vacuole membrane protein 1)
- PPP3CA (protein phosphatase 3 catalytic subunit alpha)
- FRAS1 (Fraser extracellular matrix complex subunit 1)
- PATJ (PATJ crumbs cell polarity complex component)
- FOSL1 (FOS like 1, AP-1 transcription factor subunit)
- HSP90B1 (heat shock protein 90 beta family member 1)
- HNRNPA2B1 (heterogeneous nuclear ribonucleoprotein A2/B1)
- USP34 (ubiquitin specific peptidase 34)
- S100A10 (S100 calcium binding protein A10)
- VCL (vinculin)
- VTI1A (vesicle transport through interaction with t-SNAREs 1A)
- S100A6 (S100 calcium binding protein A6)
- TENM3 (teneurin transmembrane protein 3)
- LRBA (LPS responsive beige-like anchor protein)
- ZFP36L1 (ZFP36 like 1 zinc finger CCCH-type)
- PHLDA1 (pleckstrin homology like domain family A member 1)
- RCOR1 (REST corepressor 1)
- HSPA5 (heat shock protein family A (Hsp70) member 5)
- BPTF (bromodomain PHD finger transcription factor)
- PLAUR (plasminogen activator, urokinase receptor)
- TPM4 (tropomyosin 4)
- ASH1L (ASH1 like histone lysine methyltransferase)
- FOS (Fos proto-oncogene, AP-1 transcription factor subunit)
- NAALADL2 (N-acetylated alpha-linked acidic dipeptidase like 2)
- CANX (calnexin)
- FAF1 (Fas associated factor 1)
- RPLP1 (ribosomal protein lateral stalk subunit P1)
- CYP51A1 (cytochrome P450 family 51 subfamily A member 1)
- PRKDC (protein kinase, DNA-activated, catalytic subunit)
- YWHAZ (tyrosine 3-monooxygenase/tryptophan 5-monooxygenase activation protein zeta)
- EMP1 (epithelial membrane protein 1)
- PTPRG (protein tyrosine phosphatase receptor type G)
- P4HB (prolyl 4-hydroxylase subunit beta)
- SIPA1L1 (signal induced proliferation associated 1 like 1)
- RPS8 (ribosomal protein S8)
- PDE4D (phosphodiesterase 4D)
- ACTN4 (actinin alpha 4)
- PARD3B (par-3 family cell polarity regulator beta)
- RPS24 (ribosomal protein S24)
- EHBP1 (EH domain binding protein 1)
- CD44 (CD44 molecule (IN blood group))
- AHNAK (AHNAK nucleoprotein)
- MTAP (methylthioadenosine phosphorylase)
- DIAPH2 (diaphanous related formin 2)
- RPS29 (ribosomal protein S29)
- RPS25 (ribosomal protein S25)
- RPL8 (ribosomal protein L8)
- ATP5F1B (ATP synthase F1 subunit beta)
- PMEPA1 (prostate transmembrane protein, androgen induced 1)
- RPS23 (ribosomal protein S23)
- NR4A1 (nuclear receptor subfamily 4 group A member 1)
- ZBTB20 (zinc finger and BTB domain containing 20)
- RPS15 (ribosomal protein S15)
- TPT1 (tumor protein, translationally-controlled 1)
- RPS11 (ribosomal protein S11)
- SPIDR (scaffold protein involved in DNA repair)
- FOXP1 (forkhead box P1)
- TMSB10 (thymosin beta 10)
- FUS (FUS DNA/RNA binding protein)
- GPC5 (glypican 5)
- NFIB (nuclear factor I B)
- AKAP12 (A-kinase anchoring protein 12)
- LPP (LIM domain containing preferred translocation partner in lipoma)
- TTC3 (tetratricopeptide repeat domain 3)

Set: Abiraterone acetate_SW48
Abiraterone acetate perturbation in SW48 cell line (Tahoe Therapeutics)
